Set: A549 CARMOFUR 100NM 24H
Species: Homo sapiens
Database: Enrichr library Sciplex Drug Perturbation Signatures 2025
Set type: genes differentially expressed after treatment with a drug or compound
Resource: https://jaspar.elixir.no/

Up-regulated or higher (499):
BMPR1A, DDX42, MGST1, PDLIM1, REV3L, RPLP1, FANCD2, OAZ1, ANKRD11, TUBB, GAPDH, TIMP2, STX8, YWHAB, MYO19, ASAP1, WWC1, SEC63, GULP1, WDR43, RPS17, PTOV1, NPEPPS, ANKRD28, CLOCK,
TEAD1, AGPAT2, UGGT2, ZNF81, TTC27, TOP2A, ERBIN, KPNB1, ALDH3A1, MAP1B, USP14, ERBB4, UBE2K, XRCC6, FGD6, TBC1D4, FAM168A, GRIN2B, GCNT2, DNAJC7, CMIP, FTO, CDC42BPA, KRT7, ST3GAL5,
BUB1, KRCC1, ZC3H18, ARHGAP18, LRPAP1, CEP152, TNFAIP8, TBC1D32, TXNDC17, PRP4K, GPR108, PHB1, RPS19, COL18A1, EPS15L1, TRAPPC9, DDX56, SMIM44, DIAPH3, ARL6IP5, GPS1, SLIT3, IGFBP3, ACACA, DHX9,
MCM10, KIF21A, ENOSF1, POGZ, TCOF1, RC3H2, TYW5, PSMA7, RPL11, EPRS1, CTNND1, POLK, KIF1B, HS2ST1, SEMA3A, MAP9, NEO1, NONO, GCN1, ANKLE2, PKN2, NLGN4Y, PNPT1, RNF217, TFPI2,
BASP1, ASCC3, PAWR, PELP1, NUP160, MORC4, MKI67, PPIB, LRP5, TPI1, CEP128, ARHGAP11B, CCT7, LRP1B, S100A4, FBXO34, PSMA5, DNM1L, RANBP2, HOMER1, BAZ1B, NEBL, POTEF, WDR45, TRNT1,
PHIP, SNRPB, GCLC, PBX1, GSPT1, PDE3A, CLIC1, AEBP2, ZBTB44, RUVBL2, MSN, MUSK, FTH1, HNRNPA1, CCT5, TMSB10, RPS21, RFX2, PMM2, MLLT10, SLC1A5, CCND1, COL5A2, COXFA4, AKR1C3,
KRT18, CYP4F11, KCNJ14, RNF168, CLPTM1, HSP90AB1, VPS53, MED13L, ZMYND8, KANK1, COMMD4, IL13RA1, ADNP, FTL, DLGAP3, LAMP1, ACTN1, CRK, POLR1B, PEAK1, COX15, FEZ2, KMT2C, MBD4, MLEC,
MEGF8, METTL8, CYBC1, C2CD3, HACL2, HRNR, ACADVL, CHML, ZFAND3, TBC1D5, ENC1, MIS18BP1, CENPF, EIF3D, TFDP2, GATAD2B, ENO1, NCKAP5, ASPH, CHPT1, PRKD2, METTL15, GTF3C2, CCNI, BPNT2,
PPFIA1, KIF18A, CBX1, TMCO1, CAPZB, STT3B, COX5A, P4HB, KDM2A, NAP1L4, UGDH, EIF4G1, ACLY, EMC3, SMYD3, RAI14, SCD, DCBLD2, NR6A1, CHD4, MAP2K3, ITFG2, JAK1, RSF1, ZCCHC7,
TRIR, RPL9, WHAMM, RPL3, MAPKAP1, TKT, COL4A4, RPL37, S100A6, RNASEK, UQCRFS1, NAA15, SNX1, LRRFIP1, LAPTM4A, RPS23, SPTBN1, UVRAG, TRAM1, RAD51B, AKAP11, GNPDA1, ZMYND11, GPC6, TUBA1B,
COMMD10, CCDC6, FERMT1, TIGAR, SERPINE1, HSP90AA1, PSMD1, CACNA2D1, PIEZO1, NOL9, INAVA, PCLAF, GPBP1, HSPB1, TGFBR2, TRAPPC12, MARK2, EIF3I, ARID1B, FANCI, MSL2, NCOA3, ALDH3A2, CHMP2A, FAT1,
SLC3A2, CDK6, ZCCHC8, NLK, PSMD14, NETO2, AKR1C2, ITPK1, GABRB3, CYP2S1, FADS2, PSMD2, SNTB2, PHACTR4, TAF1, BSG, PFN1, MUC5AC, CSTF3, MAP2K5, DCTN1, PUM3, MTMR6, RNGTT, UCK2,
FGD4, TIAM2, UBE3D, CFH, ALMS1, GFOD2, DNAH14, SELENOI, SLC25A37, BTBD10, FANCC, ABTB3, SMURF2, RAB33B, AHSA1, TBL1X, CRADD, CNTNAP3, KMT2A, RSRC1, ALCAM, SLC25A3, NDUFA5, U2SURP, PRRC2B,
TENM3, NUP62, ANXA1, SFPQ, RBFOX3, DIP2B, ITGAV, FARS2, LOC112694756, POLE2, NUP210, PRRC2C, PKM, DPYSL2, RABEP1, CLSPN, CEP250, PLCE1, MUC13, HACD3, LARS1, UBE2I, CWC27, DMXL2, LMNB1,
CPNE4, H3-3B, XRCC3, AHNAK2, PHGDH, POLA2, YWHAE, PRKCE, GCFC2, XRCC5, PDE4B, SLF2, NXPE3, RAD21, GALNT18, MAPRE2, GDA, SEMA3C, NAT8, ARIH2, PUM1, APMAP, LAMC1, TSEN2, NCAPD2,
NF2, HSPH1, CCT3, HIF1A, GPX2, SPC25, PIAS2, UBL4A, PRKCI, PRPSAP2, RBM41, GPHN, CAPNS1, RPL4, VDAC1, VCP, BRD2, MRPS11, ATAD2, HNRNPH1, HDAC4, DOCK1, AOPEP, SSH2, CLASP1,
CPLX2, ENAH, OTUD7B, WDR62, PEG10, KRT81, ACTN4, SLC35D2, GARRE1, NAP1L1, POLR2L, ID1, CLTC, ATG14, UGGT1, KIF5B, ERLIN1, ERBB2, STAG2, NFIB, EIF5B, PTMA, DERL2, KIF18B, CSNK1D,
MED13, DFFA, PPP1R10, GTF2H3, WWTR1, STIP1, TPCN1, PITPNC1, GANAB, EPAS1, RPS2, PCDH9, CCT2, DLG1, NCOA2, SHISA5, FAM13A, MYLK, RFX3, REXO2, PAPSS2, PIBF1, EIF4B, CBR1, ASPM,
RTN3, TERF2, PDE4D, LARS2, BNC2, SULF2, HNRNPU, LRPPRC, TRIM9, MMS22L, MAML3, PSMB2, ASXL2, SBF2, STIM1, TAGLN2, RNF4, RABL6, AGAP1, PSMB6, AFG2A, MGAT5B, PROC, CHD9, ABHD3,
PPP3CA, PPP6R3, RPL30, DCLK2, TRIM28, H1-3, CALM1, SPIRE1, MYO18A, TXNRD1, YLPM1, HSP90B1, PDZD8, SPATS2, CAPRIN2, CAV1, AKR1C1, HIBCH, VPS72, SRSF3, WNK1, PFKFB3, UBE2M, ZC3H8

Down-regulated or lower (500):
AATF, ABCC1, ABCC2, ABCC3, ABCC4, ACTR2, ADAM10, ADAM17, ADGRA3, AFF1, AGO3, AHCYL2, AKAP10, AKR1B10, AKT3, ALDH1A1, AMBRA1, ANKMY1, ANXA13, ANXA2, APBB2, APP, APPBP2, ARFGEF1, ARHGAP32,
ARHGAP42, ARHGAP5, ARID2, ARID4B, ARIH1, ARL15, ATAD2B, ATF4, ATIC, ATM, ATP5MC1, ATP6V1D, ATRAID, ATXN7L1, AUTS2, AVL9, AVPI1, AXL, BABAM2, BAG1, BAIAP2L1, BCL2L1, BCL2L13, BICC1, BICDL1,
BLTP3A, BLVRB, BMPR1B, BOD1L1, BPTF, BRAF, BRD4, C2CD5, CAMKMT, CAPN2, CASK, CCM2, CCNY, CCT4, CD46, CD55, CD9, CD99L2, CDC27, CEP95, CERT1, CFLAR, CHN1, CLASP2, CLIP1,
CLIP2, CLU, CNKSR2, CNKSR3, CNTN1, CNTNAP3B, COG5, COL4A6, COPA, COQ10B, CORO1C, CP, CPEB2, CPEB4, CRIM1, CST3, CTBP2, CTSB, CTSD, CTSL, CUX1, CYB5B, CYP24A1, CYSTM1, DCAF7,
DCAKD, DCUN1D4, DDX17, DENND1A, DENND5A, DENND5B, DHRS3, DLGAP5, DNAJC3, DOCK5, DOCK8, DSG2, DSTN, DUSP4, EGFR, EHBP1, EIF3A, ELF2, ELF3, ELL2, ELOF1, EML2, EML4, EPN2, EPS8,
ERC1, ERC2, ERGIC1, ERRFI1, ETF1, ETFB, ETV4, ETV6, EXOC5, EXOC6, FAM107B, FAM13B, FAM222B, FARP2, FARSA, FBXW8, FCGBP, FGA, FHIT, FN1, FNBP1, FOSL1, FOSL2, FRAS1, FSTL4,
GABPB2, GCC2, GCNT3, GEN1, GFPT1, GIPC1, GIT2, GLYR1, GMDS, GNAQ, GOLM1, GOLPH3, GOSR1, GPCPD1, GPRC5A, GPRIN3, GRAMD1B, GRB2, GTF2IRD2B, HADHA, HDGF, HDGFL3, HDLBP, HEATR5A, HECTD1,
HIBADH, HIP1, HLCS, HM13, HMGCS1, HP1BP3, HSPA5, HSPA9, IARS1, IGF1R, IGFBP4, ILKAP, IMMT, IP6K2, IPO9, ITCH, ITGB1, ITGB5, IWS1, JMJD1C, KANSL1, KDELR1, KDM6A, KIAA0319L, KIF13A,
KLF13, KLF3, KLF5, KLF6, KLHDC10, KPNA3, KPNA6, KTN1, KYNU, LARGE1, LARP4B, LGR4, LIMCH1, LIN28B, LITAF, LLGL2, LMTK2, LPGAT1, LRMDA, LSM14A, LTBR, LUC7L, LYPLA1, MACROD2, MAGI3,
MAP3K2, MAP4K3, MAPK6, MARCHF7, MATCAP2, MB21D2, MBNL1, MCU, MDFIC, MDM2, MECP2, MEF2A, METTL16, MFHAS1, MGLL, MKLN1, MLPH, MPRIP, MPZL1, MSI2, MTA3, MTCH2, MUC5B, MVP, MYO10,
MYO15B, MYO9B, NAA25, NAV3, NBEA, NBEAL1, NCOR1, NFAT5, NFE2L2, NINL, NIPBL, NOL8, NOSTRIN, NR1D2, NR4A1, NRAS, NRDC, NRG1, NRP1, NSD2, NSUN2, NT5C2, NT5DC1, NTN4, NUAK1,
NUCB1, NUFIP2, NUP214, OPHN1, OSBPL10, OSBPL9, P3H4, PABPC1, PALLD, PAQR5, PARD3, PARG, PARP6, PCED1B, PDE8A, PDLIM5, PDS5A, PELI2, PHF20, PHF21A, PHTF2, PIAS1, PICALM, PIGU, PLA2G4A,
PLA2R1, PLAUR, PLCB1, PLD5, PLPP1, PMEPA1, POLR2A, POU2F1, PPCDC, PPP1R9A, PPP4R1, PRKCH, PRKCSH, PRKDC, PRPF6, PRTG, PSMD5, PSME4, PTGES2, PTGR1, PTPN2, PTPRK, PTPRM, PXDN, QKI,
QSER1, R3HDM1, RAB1A, RAP1GAP2, RAPGEF1, RAPH1, RBM6, RBPMS, RERE, RHOBTB1, RHOBTB3, RHOF, RHPN2, RICTOR, RIN2, RIOK3, RNASE1, RNF111, RNF145, RNF19A, RNF38, RNF43, ROBO1, ROCK2, RORA,
RPL13A, RPL14, RPL15, RPL18, RPL23, RPL28, RPL32, RPL8, RPS13, RPS14, RPS29, RPS6KB1, RPS8, RPS9, RPSA, RPTOR, RTN4, S100PBP, SAE1, SAMD8, SCFD1, SCMH1, SEC31A, SECISBP2, SEL1L3,
SEPTIN9, SETBP1, SFXN5, SH3KBP1, SH3RF1, SHANK2, SHLD1, SHLD2, SHMT1, SIAH1, SINHCAF, SKIL, SLC22A3, SLC25A13, SLC25A21, SLC38A2, SLC4A7, SLC7A11, SLC7A5, SLTM, SMAD2, SMARCC2, SMC5, SMC6, SMG1,
SMOC1, SNRNP200, SNRPD2, SON, SOS1, SP3, SPAG1, SPAG9, SPATA6L, SPATA7, SPPL2A, SPPL3, SQSTM1, SRC, SREBF2, SRGAP1, SRP54, SRSF10, STAT3, STK40, SURF4, SVIL, SYT1, TACC2, TANC2,
TAOK1, TAOK3, TAPBP, TASP1, TAX1BP1, TBC1D8, TCP11L1, TENT4B, TFPI, TGFBR3, THSD4, TLK1, TM4SF1, TM4SF20, TMEM123, TNFSF15, TNPO1, TNRC18, TNRC6B, TNS3, TOR1AIP2, TP63, TPM4, TPT1, TRA2B,
TRAP1, TRIP12, TRPM7, TSC22D1, TSPAN14, TTC1, TTC19, TUBGCP2, UBAP2, UBE2E2, UBE2H, UBE2O, UBE2R2, UBE3A, UBP1, UNC5D, USP15, USP36, USP48, USP53, USP9X, VKORC1L1, VPS13A, VPS13B, VPS54,
VRK3, VTI1A, VWA8, WAC, WDPCP, WIPF1, WRN, WWOX, XPO1, YIPF4, YIPF5, YME1L1, ZBTB38, ZBTB7A, ZFAND6, ZFC3H1, ZFHX3, ZFP64, ZMYM2, ZNF280D, ZNF292, ZNF532, ZNF609, ZSWIM5, ZSWIM6
